# Simvastatin-15 mg/kg in Corn Oil-Rat-Liver-0.25d

Organism: Rattus norvegicus
Source: Enrichr library DrugMatrix
Set type: genes differentially expressed in rat or human cells and tissues after a compound
Resource: https://ntp.niehs.nih.gov/drugmatrix/

Up-regulated or higher (318):
Nfkb1, Fabp1, Mrps5, Capn9, Comt, Retsat, Dnajc3, S100b, Cpt1a, Dohh, Itih3, Slc2a2, Rpl10, Peli1, Gc, Rpl39, Snrnp25, Use1, Slc22a12, Khk, Spp2, Olr1, Uox, Pola2, Vps33b,
Gadd45a, Pom121, Shmt2, Arg1, Adh1c, Dio1, Il6r, C4bpa, Cpb2, Cdh1, Akap4, Asic3, Nsdhl, Sod1, Osgin1, Rpl10a, Atp5mc1, Mat2b, Hmga2, Mapk14, Srd5a1, Sdc2, Psmc4, Aspg, Hmgcr,
Ncl-ps1, C1qa, Serpind1, Adra1d, Dgat2, Gne, Serpina3n, Ephx2, Slc27a2, Acsl1, Ttn, Cyp1a1, Psme3ip1, Dpyd, Aipl1, Plekhf1, G0s2, Adam10, RGD1565157, Vamp4, Cfap126, Serping1, Ptpn7, Idi1, Tln2,
Gss, Ldlr, Ap2b1, C1qb, Abtb2, Gatad2b, Hspb8, C8b, Nradd, Sars1, Pth2r, Fetub, Sirt5, Cyp17a1, Aanat, Cyp2e1, Serf2, Or7a38e, Apobec1, Sc5d, Prpsap2, Nedd4, Lss, Cckar, Atp5mc2,
Rps6, Myo9a, Eif3h, Nsa2, Ptgis, Grpr, Azgp1, Slc25a30, Rab43, Il10ra, Gsta2, Anapc2, Bola1, Npy1r, Tnf, Urah, Ncoa3, Foxa3, Ccr5, Tacr1, Ctsl, Mcpt1, Bsg, Zfp787, Slc7a7,
Smad5, Rai14, Cdc45, Tnfsf12, Pgap6, Mgat1, Mgat3, S100a4, Acvrl1, Pnck, Vom2r40, Mtarc2, Fhl2, Grem1, Marf1, Herpud1, Tpsb2, Gjb1, Hgs, P2rx2, Cyp51, Slpi, Slc22a7, Pmvk, Arl1,
Lsr, Acadl, Npc2, Dhrs1, Pxmp2, Glyatl2, Sult2a1, Usp3, Slc38a4, Rps17, Mobp, Katnbl1, Arhgap8, Ccng1, Ibsp, Ctsh, Scarb1, C9, Pip5k1c, Srrm2, Psma4, Pon1, Gfra3, Rdh11, Adra1b,
Zp3, Flna, Atp7b, Rrp7a, Grhpr, Gpr176, Nab1, Id3, Vps51, Folr1, Stmp1, Thpol1, Slurp1, Slc25a33, Abcc6, Ppp1cc, Amacr, Cavin3, Fgb, Sycn, Apoc1, Arf5, Acly, Hacl1, Kti12,
Slc17a5, Degs1, Pnp, B3gnt7, Glmp, Eif2s1, Dao, Psme1, Alb, Ywhag, Kcna2, Pkp2, Pirb, Arrdc1, RGD1565889, Copb2, Cyp4f6, Perp, Jade1, Gda, Rabl6, Ces1c, Eif2s2, Cdo1, F5,
Zfp280d, Cops2, Or1n1, Dapk1, Ak3, Mtarc1, Inhbe, Acaa1b, Tnfrsf11b, Asgr2, Acad8, Fabp7, Dll3, Slc7a9, Trnt1, Ceacam9, Fads1, Mat1a, Msmo1, Apoa1, Cd302, Syt11, Sparc, Hspb3, Fth1,
Ppm1f, Sar1b, Pigu, Naxe, Atad2, Jtb, Gck, Eif4a1, Mecp2, Hal, Pkd2, Stx1b, Chac1, Mvd, Zeb1, Serpini2, Serpina3m, Kmt2b, Cfi, C3, Trappc6a, Spon2, Tst, Rps15, C9h2orf69,
Pgrmc1, Ap2m1, Leng9, Cyb5a, Usp2, Mst1, Rps3a, Itm2c, Slc25a10, Nptxr, Prodh2, Nipsnap1, Mvk, Stat2, Mgst1, Gdf15, Psmd9, Fads2, Rack1, Grm7, Ghdc, Adora1, Ugt2b15, Chrna1, Cp,
Pabir1, Akr1d1, Adra2b, Eif4g2, Vdr, Ung, Hsd17b2, Rrad, Pts, Prkd3, Apc, Uso1, Micu2, Ang, Adamtsl4, Odc1, Capn15, Rbm25l1

Down-regulated or lower (282):
Aadat, Acaa2, Acadm, Acat1, Acox2, Acp2, Adi1, Adora3, Adss2, Adtrp, Auh, Ahcy, Akr7a3, Aldh3a2, Aldh6a1, Anapc5, Ankrd13c, Anp32a, Aox1, Apcs, Apoa2, Apoa5, Apoe, Arf4, Arhgef19,
Asgr1, Tat, Atp5f1a, Atp5f1c, Atp5mc3, Bcap31, Bckdhb, Bkgd, C2, C4bpb, Ca3, Calm3, Carhsp1, Cbs, Ccl6, Cd74, Cdc50a, Cept1, Ces1e, Chchd3, Chmp5, Cideb, Cisd1, Clp1, Clpx,
Cltc, Clu, Cmpk1, Copa, Cops6, Cops9, Crym, Csde1, Cth, Cul3, Cxcl12, Cxxc5, Cyp1a2, Cyp2a2, Cyp2c11, Cyp2c22, Cyp3a18, Cyp3a23-3a1, Cyp7a1, Dctn5, Dcxr, Ddc, Depp1, Dhtkd1, Dlc1,
Dnpep, Dpagt1, Dram2, Ei24, Eif5, Enpp3, Erlin1, Esd, Etfb, Ethe1, Fbxo9, Fkbp11, Fmo1, Fmo3, Ftcd, G6pc1, Gars1, Gbe1, Gckr, Glod5, Glul, Gspt1, Gstm1, Gstt3, Gucy1b2,
Hadh, Hao2, Havcr1, HIAT1, Hmgn1, Hnrnpm, Hp, Hrg, HSD3B, Hspa5, Hspa8, Hspe1, Immt, Insig2, Kank1, Kctd6, Kdelr2, Kynu, Lamp2, Lamtor2, Lamtor4, Laptm4b, Ldha, Ldhal1, Lhfpl3,
Lhpp, LOC120101643, LOC120102456, LOC302085, LOC679725, LOC685548, Lrp1, Lyplal1, Mal2, Manf, Map2k5, Marchf6, Micos10, Mif, Mpc1, Mrpl16, Mrpl53, Mrps33, Mrps35, Mtx2, Mxd4, Naxd, Ndufa3, Ndufb10, Ndufb11,
Ndufb5, Ndufs2, Ndufs7, Nfe2l2, Nfib, Nipsnap3a, Nlgn2, Nme2, Nr1h4, Nrep, Nupr1, Pacc1, Park7, Pcbp1, Pck1, Pdia3, Pdia4, Pdia5, Pecr, Pgam1, Pgk1, Phb2, Pigr, Pkdcc, Pld2,
Plg, Plpp3, Pmpca, Pnrc1, Popdc2, Ppa1, Ppcs, Ppp1r3c, Prdx4, Prelid1, Proc, Prph, Psmb7, Pyroxd2, Rab5if, Rad23b, Rbis, Rdh16, Reln, Rexo2, RGD1561181, Rida, Rnase4, Rnf10, Rpl12,
Rpl23, Rpl32, Rpl6, Rps10, Rps11, Rps19, Rps20, Rps8, Sdcbp, Sdhb, Sdhd, Secisbp2l, Selenof, Selenop, Serp1, Serpina3c, Sigmar1, Slc10a1, Slc16a1, Slc22a18, Slc25a25, Slc39a8, Slc40a1, Slc6a13, Smim14,
Smpd1, Snw1, Snx3, Son, Srsf5, Ssna1, Ssr2, Stac3, Stard7, Stt3b, Sult1a1, SULT1C1, Swi5, Sypl1, Tars1, Tbca, Tfrc, Tgoln2, Timm13, Timm23, Tmed7, Tmed9, Tmem14c, Tmem150a, Tmem176a,
Tmem205, Tob2, Tpt1, Tram1, Trappc13, Tsc22d1, Tsku, Tspan12, Ttc13, Tubb4b, Txn1, Tyrobp, Ubl3, Ugdh, UGT1A6, Upb1, Uqcc2, Uqcrc2, Uqcrh, Uxt, Vdac2, Vdac3, Vegfa, Vmp1, Vtn,
Wdr13, Wdr83os, Yipf1, Yipf5, Zfand6, Zfp354a, Zfp36l1
